Organism: Homo sapiens
Source: Enrichr library Sciplex Drug Perturbation Signatures 2025
Set type: genes differentially expressed after treatment with a drug or compound
Resource: https://jaspar.elixir.no/

Up-regulated or higher (500):
KLHL18 RPL32 SMAD6 KDM1A CPED1 SEMA4B SAMHD1 SLC19A1 HNRNPDL AHNAK SCAND3 DNMBP KIF21A FAU CD47 ARFGEF1 DMXL2 KATNIP CHCHD4 MPHOSPH9 TFR2 USO1 NFATC3 SUGP2 CLIP1
RPL31 VPS13C POLR2A NFIB CAPZA2 GABRE NFE2L2 TOR1AIP1 RPLP2 PTPRJ DEPDC5 DENND4C SUSD1 PDSS1 SNAP23 NT5C3A ASCC1 PDE7A GAPDH LMAN1 EHBP1 TTC17 STXBP5 PCM1 MARK2
GMPR ARPC3 SLC25A37 SLC39A9 RFX7 NAMPT MYO18B SCAMP1 BDP1 SIL1 NCOA6 WDFY1 MEF2A CEP350 KDM4C UTRN KCNH2 RBL1 WDFY3 FARS2 CCNB2 UBR2 SCAF11 BAZ2A HSP90B1
PTGES3 AAK1 SMAP1 RAB27A VPS35 TOPBP1 LMNB1 SNX10 RCOR3 SORT1 CNST KDM2B SIK2 TRIB2 DDX17 TRIM56 P2RX1 LYN CCDC47 CIRSR ACSS2 ANKRD28 JARID2 MKI67 ERC1
RPS9 TRAP1 CHCHD3 PHACTR1 ZNF586 KIF13A RPS5 YEATS2 RPL12 MTDH ARB2A DCAKD KIDINS220 MAP4K5 TIAM2 TNRC18 GRB2 TMED9 ARHGAP15 CENPK ASF1B ZFR SLC5A3 NSD3 RPL34
TMEM87B BMPR1A ADAMTS14 ANKIB1 PHTF2 DHCR7 ZNF397 NUSAP1 POT1 UVRAG RNF157 PPP1CC HADHA PCK2 PKM PIKFYVE MARCHF3 E2F3 ST3GAL3 TRNT1 ATP2B4 GAB2 TRAK2 TBC1D5 RPS19
EEF1A1 ZNF445 USP20 LASP1 VPS41 AKAP1 ATM RAB5B PRKCA RBM6 SEC24A SLC9A8 CCNF MAU2 KIAA0319L G3BP2 SF3B1 TMEM117 CFH FKBP14 REDIC1 SCMH1 NRIP1 SORCS1 PRKCSH
CYFIP1 GGPS1 RPS18 DEK TET1 LDHA PRPSAP1 PPM1B FAM222B DNAJC7 ZNF638 SON MYL6 ATP1B3 ARID1A HNRNPA1 PDE3B GOLGA4 BMS1 CENPP ORC4 CNOT1 TMED8 ESYT1 TRRAP
CEP152 PRRC2B CCDC6 PPM1F PSMC2 OXSR1 SEC63 PTPN1 GPR137 ABI1 RPS3 SPTBN1 CREB3L2 ARID1B RUNX1 CEP85L ARHGAP24 TPD52L1 GAPVD1 GRSF1 TBC1D32 RNF213 G3BP1 HDLBP RNF168
GTF2I GNPDA1 NCOA2 UBA6 ATIC CBX3 LARP1B PRIM2 FBXO11 CAMTA1 ADGRB3 SORBS1 ARHGAP25 HBS1L HS3ST3A1 NLK PHGDH SNX1 SLC27A2 TSNAX HACD3 HIVEP1 PIAS1 PRPF8 RPLP1
SFXN5 TMX1 PTPN4 SLC35B4 PTK2 FAM13A OSBPL3 TBL1X EIF2B3 HSDL2 SLC2A3 RAPGEF2 RCSD1 OCIAD1 SLC25A21 COMMD1 FCHSD2 DNHD1 WASHC4 RRP12 BLVRB TCF25 DYNC2I1 PFKFB4 CHD9
SAMSN1 TMEM108 SREBF2 NIPA1 UBAP2 SS18 RPS12 HSPD1 P4HA1 SCD RB1CC1 RPLP0 CD59 FAM178B NCAPD2 APTX PLRG1 R3HDM2 CHPT1 FDPS ITGB1 CNTNAP2 HNRNPU URI1 SCARB2
NUP98 DCAF6 RPL37 SMIM14 CEP57L1 LOC112694756 RBMX STEAP1B OSBPL8 GRK5 CMC4 TRIM37 PTER PRRC2C BCL2L1 PMM2 LRIG1 SMARCC1 PMPCB LAMP2 TNFAIP8 KDM5C ABHD18 DSCAM ATF6
PLCL1 PTPRC SMC4 FNDC3B IFT81 CUX1 EXOC4 GTF2IRD1 TYW1 SIRAL2 SLC6A8 CMIP RACK1 ATP1A4 GLG1 MON2 H3-3B KLHL22 MED14 RPS6 ASCC3 THRB KIF2A SLC25A2 PRC1
PEBP1 TRNAU1AP NT5DC1 ABCA3 ZNF37A ACTR1A MASTL HIPK2 BLCAP DENND4A PEAK1 PIK3CA PRDX2 POLH SLC39A6 UBE2H BRD4 PYCR2 MICU2 LTBP4 BRIP1 ANXA11 ATP13A2 GOLGA2 PHIP
HYOU1 MRPS34 ZKSCAN1 CLTC FRYL SETX MAP4K3 ESYT2 TMCC1 PPP2R1B XPOT COP1 COG4 SGMS1 PHF14 SSR2 SRSF4 UNC13D PRR11 TRAK1 RHOBTB3 TUBB BCAT1 RBM25 VOPP1
GMCL1 RAB3GAP2 AFG1L PRKDC TXNIP CDKAL1 KMT2A MGME1 PSMB2 MARK3 CDK5RAP1 SMC6 KLHL20 ST8SIA6 FLNA GNAQ TMEM217 SENP6 MDM4 MRPL13 SMYD3 SLC25A43 IL17RA CTNNAL1 AP2B1
AAMDC OSBPL9 RPL11 CBFA2T2 SELENOF ARMC8 SSBP3 PDPR TRIM24 TLK1 NDFIP1 NCAM2 PRR16 RNFT2 SSR4 ACTN4 SEPTIN6 GFI1B ATL2 DIAPH3 KEAP1 PA2G4 CLSPN KDM1B EIF4G3
ETNK1 FUBP1 ABCC4 TARBP1 EHMT1 ADH5 ANK3 KCNQ5 SERP1 RSRC2 SMCHD1 SEPTIN7 CCDC88A MSRA AHI1 IGF2BP1 ARL5A FTO PUM2 PHF21A IL6ST EP400 PGK1 ENO1 SEL1L
ECE1 LDLR RTN4 USP33 POLR2L NEK7 NEMF UBAP2L GDE1 ANO10 NKTR AGAP1 PLIN3 SSR1 CANX ZNF787 MCM3 MFSD11 CDC14A WASF2 ARL13B TAGLN2 PSMD12 SDCCAG8 KRT18

Down-regulated or lower (500):
TRPC4AP, BMP2K, BCR, SLC25A3, GTPBP4, RC3H2, RABEP2, CLASP2, ZBTB35, PTK2B, DIAPH1, USP32, MYO1D, SLC38A2, WDR20, THSD4, CTBP2, XPR1, TCAIM, MICU1, SPIRE1, NFATC2IP, FBH1, SETD2, STK24,
DDX10, SLC39A14, SLC38A1, CKB, PLEKHA5, NRF1, CWC27, TNPO3, KIF18B, QRICH1, ZCCHC7, ZCCHC14, ARIH1, PRPF40A, PSMD14, TOMM70, AVL9, COG6, BAZ1A, RPRD2, PALB2, ASPH, ZC3H4, ABHD12, MEIS2,
QKI, HOMER1, CDC27, ZDHHC20, DNAJC10, LRBA, NUP153, TSPAN5, CSPP1, SEC61A1, ANAPC5, IPO7, QSOX1, ZNF430, DDX50, VHL, TASOR2, SAMTOR, LSG1, NSMAF, BCAS3, MICAL2, AOPEP, NDE1, PPTC7,
NCOA3, RAB10, SLC25A13, TRUB2, ELL2, MOB1B, LARS2, MRTFA, BIRC6, MAP4, NCOR2, PSME4, KAT6A, SPOP, INTS6L, SPPL2A, CYTH1, ZNF106, UBE3C, EXO1, STIM1, COX7C, MSH2, MTPN, NPTN,
RUSC2, NCAPG2, GCLM, ST6GAL1, CENPF, ACBD6, MINDY2, AKIRIN1, LIMA1, RANBP9, MAP2K1, RPL5, PRKAR1B, HELLS, ITPR1, AK1, ANKRD23, RNGTT, MAST2, TMEM131, RPL22, PSMB7, SF3A3, TMEM192, SLC25A42,
HS2ST1, DNMT3B, SAMD4A, NAP1L4, ANK1, SZRD1, DYM, DNAAF5, EPS15, ASAP1, CALN1, HDAC1, RHAG, BRAF, TAOK1, DLG1, KMT2C, TSPAN14, DMD, WDFY2, RPRD1A, FAF1, PRKCB, AGPAT4, SNX13,
CDK8, CFAP161, LMBRD2, GON4L, HIBADH, TRIM27, ZFPM1, HBZ, USP6NL, ALDH1A2, CBL, SEPTIN11, IMMP2L, HECTD1, NDUFV3, PRKAR2A, ZMYND8, TMC6, TJP1, RPL27A, ZBTB38, HPCAL1, GPCPD1, DGCR2, GOT2,
KLHDC10, IPO9, TRIP12, CDK7, HBE1, MIA3, FASTKD1, DTNBP1, RICTOR, FRS2, UBR5, CD2AP, GPHN, ELOVL6, NUP160, CARD11, JAK1, TPST2, NUMB, ELOVL5, TANK, GPC5, NOL9, NFIA, RALY,
MTMR12, PKP4, RERG, UFD1, BRI3BP, RHOT1, PPP1R21, RABGGTB, MINPP1, NACC1, SIK3, LSM14A, GPATCH8, ACTR3, PARD6B, FBXO17, SERINC3, LARP4, CERS6, CMSS1, PIGG, CRTC3, HAT1, LARP4B, PICALM,
ANKRD17, GOLPH3L, EGLN1, ZC3HC1, MCPH1, SLC6A6, ADNP, CASP8, ATP6V1E1, ZNF644, KPNA1, MAP3K5, PEX14, PHACTR4, LPGAT1, PCSK7, FPGS, NSD1, TBL1XR1, KANSL1, CDK12, RPS14, MRPS27, NEK1, MECP2,
LRRC41, UBE2D2, OGA, TAF1, ATXN7L1, MAP1B, NT5C2, RCOR1, CORO1C, UBR1, FAM13B, HEATR1, POLR1A, SUZ12, SCAF4, DYRK1A, TANGO2, NMT1, ZCCHC8, EEF1D, LRSAM1, BCAP31, DAZAP1, EPB41L2, ABHD2,
FYCO1, MARCHF7, PCED1B, RPN2, SLC27A5, STMN1, TFDP2, CCDC14, H2AC6, FAM168B, FRRS1, LIN54, ASH1L, NIBAN1, KDM5B, MAN2A1, SCN9A, TNRC6B, DCAF16, ALG3, CTPS1, FNBP4, ADAMTS3, PDE4A, CLN6,
COPA, ARHGAP6, MKLN1, KYNU, SSH2, GULP1, RBM33, SLC6A4, EPRS1, PSMA1, LAPTM4B, ATP2A3, MRPS9, HSP90AA1, LNPK, CBFA2T3, NAA40, PARD3B, BCOR, MLXIP, PTPN7, ARID2, ZNF800, BRWD1, EIF2AK3,
DENND1A, HSP90AB1, DCTN5, PHKB, UBE2R2, SRPK2, GFOD1, POLK, GDPD1, RNASE3, SERGEF, LIN28B, UBE3D, TOP1, ITPRIP, CCDC91, CLINT1, CUL1, ASPM, MYO19, SLC25A17, EXT1, VIM, TLE5, ADGRV1,
ZDHHC17, FUT8, ROCK1, RPL7L1, AKAP9, GABPB1, SOS1, YWHAG, CERT1, STRN3, ETV6, SP3, GIPR, EGLN3, GATAD2A, ABCC1, ZNF562, CTSC, SND1, RAD51B, ZNF785, EPB41, MAP4K4, SLC17A5, COG5,
SLC20A1, HMBOX1, DCTN2, GFM1, PDCD6IP, GALNT2, TAF2, MYO9B, MBD5, PTH2R, GNAI3, NR3C1, ARHGAP35, MTREX, UBE2Q2, TCP1, FAF2, SMIM44, RNPEP, RPL30, RNF215, RPTOR, MLH1, RERE, CAMKMT,
USP15, ZC3H18, PCDH9, JMJD1C, MAP7, USP48, WDR27, TTC27, STAG2, KARS1, COMT, TP53, YES1, RAP1B, LDLRAD3, CTNNA1, ICE1, GNB1L, PPA1, XRN1, KHDRBS1, CCNY, PARK7, BRD7, MCL1,
ZFAND3, FBXW7, XPO7, UBE2N, FOXP1, BRCA1, SMARCA4, DFFA, CUL3, RRP1B, SLC39A11, SLCO2B1, TRAM2, NOL8, SH2B3, NDUFA10, PITPNA, KDM2A, TNFRSF10A, TMEM131L, POLA1, UBE2L3, ZNF280B, GNGT1, CTDSPL,
POU2F1, SEC23A, STON2, CDR2, TFCP2, IGF2BP2, RHOA, MSN, BLTP2, IKZF1, SLC25A33, SIPA1L1, REPS1, GATAD1, RFX3, RABGAP1L, IFNAR1, KANSL3, POLE2, PTMA, NALF1, SLC12A2, CYRIB, HELZ, EIPR1,
FGF13, NDUFAF2, NPLOC4, DOCK9, IL10RB, MACC1, ERGIC1, SYMPK, SF3B2, MEF2C, ZFPM2, CASS4, NF1, ZNF804A, XRRA1, PLA2G12A, BTBD7, EIF5B, UPF3A, MACROD1, WDR44, VKORC1L1, RHEB, ARL15, HERC1

Set: K562 CEP-33779 100NM 24H
